Organism: Homo sapiens
Source: Harmonizome dataset CMAP Signatures of Differentially Expressed Genes for Small Molecules
Set type: small molecule perturbation
Association: gene-small molecule associations by differential expression of gene following small molecule perturbation
Measurement: gene expression by microarray

Increased expression (100):
- FHL1 (four and a half LIM domains 1)
- BCKDHB (branched chain keto acid dehydrogenase E1 subunit beta)
- VHL (von Hippel-Lindau tumor suppressor)
- DLGAP4 (DLG associated protein 4)
- DPY19L1P1 (DPY19L1 pseudogene 1)
- SRC (SRC proto-oncogene, non-receptor tyrosine kinase)
- CXCR4 (C-X-C motif chemokine receptor 4)
- C11orf21 (chromosome 11 open reading frame 21)
- KANSL1L (KAT8 regulatory NSL complex subunit 1 like)
- RRN3P1 (RRN3 pseudogene 1)
- AMH (anti-Mullerian hormone)
- ELAVL3 (ELAV like RNA binding protein 3)
- SNCA (synuclein alpha)
- ACAA2 (acetyl-CoA acyltransferase 2)
- TAT (tyrosine aminotransferase)
- TPSG1 (tryptase gamma 1)
- PCDHB11 (protocadherin beta 11)
- ATP10A (ATPase phospholipid transporting 10A (putative))
- SERGEF (secretion regulating guanine nucleotide exchange factor)
- OR10J1 (olfactory receptor family 10 subfamily J member 1)
- CDK6 (cyclin dependent kinase 6)
- VNN2 (vanin 2)
- FCMR (Fc mu receptor)
- ATP2A1 (ATPase sarcoplasmic/endoplasmic reticulum Ca2+ transporting 1)
- H2BC15 (H2B clustered histone 15)
- CACNG5 (calcium voltage-gated channel auxiliary subunit gamma 5)
- BLTP1 (bridge-like lipid transfer protein family member 1)
- ASPN (asporin)
- ATAT1 (alpha tubulin acetyltransferase 1)
- HAND1 (heart and neural crest derivatives expressed 1)
- TAS2R1 (taste 2 receptor member 1)
- KIAA0319L (KIAA0319 like)
- RBP4 (retinol binding protein 4)
- NUDT18 (nudix hydrolase 18)
- H1-6 (H1.6 linker histone, cluster member)
- DSC3 (desmocollin 3)
- HLA-DRB6 (major histocompatibility complex, class II, DR beta 6 (pseudogene))
- EHD2 (EH domain containing 2)
- PITPNM1 (phosphatidylinositol transfer protein membrane associated 1)
- LRRC14 (leucine rich repeat containing 14)
- LIN7A (lin-7 cell polarity scaffold A)
- KLK8 (kallikrein related peptidase 8)
- DPF1 (double PHD fingers 1)
- CLBA1 (clathrin binding box of aftiphilin containing 1)
- PLA2G1B (phospholipase A2 group IB)
- OR2F1 (olfactory receptor family 2 subfamily F member 1)
- FGF13 (fibroblast growth factor 13)
- HOXA6 (homeobox A6)
- VIPR1 (vasoactive intestinal peptide receptor 1)
- ZNF44 (zinc finger protein 44)
- DIO2 (iodothyronine deiodinase 2)
- CRTC1 (CREB regulated transcription coactivator 1)
- CACNA1A (calcium voltage-gated channel subunit alpha1 A)
- BAZ2A (bromodomain adjacent to zinc finger domain 2A)
- ZXDB (zinc finger X-linked duplicated B)
- KLHL28 (kelch like family member 28)
- KCND3 (potassium voltage-gated channel subfamily D member 3)
- FUT6 (fucosyltransferase 6)
- SSBP1 (single stranded DNA binding protein 1)
- ERAP1 (endoplasmic reticulum aminopeptidase 1)
- CFAP410 (cilia and flagella associated protein 410)
- COL4A1 (collagen type IV alpha 1 chain)
- CCR2 (C-C motif chemokine receptor 2)
- TNFSF9 (TNF superfamily member 9)
- SRPRA (SRP receptor subunit alpha)
- RNF39 (ring finger protein 39)
- ONECUT2 (one cut homeobox 2)
- SLC2A11 (solute carrier family 2 member 11)
- SRSF7 (serine and arginine rich splicing factor 7)
- AKT2 (AKT serine/threonine kinase 2)
- RUSC2 (RUN and SH3 domain containing 2)
- NLRX1 (NLR family member X1)
- RAD52 (RAD52 DNA repair protein)
- RUNX1 (RUNX family transcription factor 1)
- RPL35A (ribosomal protein L35a)
- PVR (PVR cell adhesion molecule)
- PXDC1 (PX domain containing 1)
- MAPK14 (mitogen-activated protein kinase 14)
- MAPK8IP3 (mitogen-activated protein kinase 8 interacting protein 3)
- UTF1 (undifferentiated embryonic cell transcription factor 1)
- UBA7 (ubiquitin like modifier activating enzyme 7)
- CEBPD (CCAAT enhancer binding protein delta)
- PMS2P3 (PMS1 homolog 2, mismatch repair system component pseudogene 3)
- TPMT (thiopurine S-methyltransferase)
- HTR4 (5-hydroxytryptamine receptor 4)
- FBXO4 (F-box protein 4)
- LPCAT4 (lysophosphatidylcholine acyltransferase 4)
- FGF2 (fibroblast growth factor 2)
- OBSCN (obscurin, cytoskeletal calmodulin and titin-interacting RhoGEF)
- CPQ (carboxypeptidase Q)
- ADAM5 (ADAM metallopeptidase domain 5 (pseudogene))
- ABI2 (abl interactor 2)
- LSP1 (lymphocyte specific protein 1)
- DAPK2 (death associated protein kinase 2)
- DRD2 (dopamine receptor D2)
- FRMD1 (FERM domain containing 1)
- ZNF440 (zinc finger protein 440)
- SERPINA5 (serpin family A member 5)
- SKIC8 (SKI8 subunit of superkiller complex)
- MORN1 (MORN repeat containing 1)

Decreased expression (99):
- CRIP1 (cysteine rich protein 1)
- ERN2 (endoplasmic reticulum to nucleus signaling 2)
- CLIP4 (CAP-Gly domain containing linker protein family member 4)
- PIGQ (phosphatidylinositol glycan anchor biosynthesis class Q)
- PADI3 (peptidyl arginine deiminase 3)
- RASAL1 (RAS protein activator like 1)
- SLC35C1 (solute carrier family 35 member C1)
- A1CF (APOBEC1 complementation factor)
- DGAT1 (diacylglycerol O-acyltransferase 1)
- DUSP13B (dual specificity phosphatase 13B)
- ANAPC2 (anaphase promoting complex subunit 2)
- STAG3L1 (STAG3 cohesin complex component like 1 (pseudogene))
- LZTR1 (leucine zipper like post translational regulator 1)
- ZNF516 (zinc finger protein 516)
- IFT140 (intraflagellar transport 140)
- FMOD (fibromodulin)
- DYSF (dysferlin)
- AXIN1 (axin 1)
- ADPRM (ADP-ribose/CDP-alcohol diphosphatase, manganese dependent)
- CNNM1 (cyclin and CBS domain divalent metal cation transport mediator 1)
- C5AR2 (complement C5a receptor 2)
- ZNF282 (zinc finger protein 282)
- UPK3B (uroplakin 3B)
- CCP110 (centriolar coiled-coil protein 110)
- ANXA2P3 (annexin A2 pseudogene 3)
- LRRC61 (leucine rich repeat containing 61)
- VGF (VGF nerve growth factor inducible)
- TAOK1 (TAO kinase 1)
- IFI6 (interferon alpha inducible protein 6)
- CEP97 (centrosomal protein 97)
- RNF122 (ring finger protein 122)
- POLL (DNA polymerase lambda)
- IRF2BP1 (interferon regulatory factor 2 binding protein 1)
- CYP2R1 (cytochrome P450 family 2 subfamily R member 1)
- RAB3IL1 (RAB3A interacting protein like 1)
- CIDEC (cell death inducing DFFA like effector c)
- TMEM121 (transmembrane protein 121)
- CNGB3 (cyclic nucleotide gated channel subunit beta 3)
- KRI1 (KRI1 homolog)
- CASZ1 (castor zinc finger 1)
- HLA-J (major histocompatibility complex, class I, J (pseudogene))
- KLHL25 (kelch like family member 25)
- LIN7B (lin-7 cell polarity scaffold B)
- MUC3A (mucin 3A, cell surface associated)
- CAMK1D (calcium/calmodulin dependent protein kinase ID)
- OASL (2'-5'-oligoadenylate synthetase like)
- TRAPPC14 (trafficking protein particle complex subunit 14)
- TRABD (TraB domain containing)
- PHC1 (polyhomeotic homolog 1)
- KDM8 (lysine demethylase 8 (putative))
- DGKE (diacylglycerol kinase epsilon)
- HERC5 (HECT and RLD domain containing E3 ubiquitin protein ligase 5)
- F2R (coagulation factor II thrombin receptor)
- SMIM14 (small integral membrane protein 14)
- DEF6 (DEF6 guanine nucleotide exchange factor)
- CRY2 (cryptochrome circadian regulator 2)
- ZNF189 (zinc finger protein 189)
- POLR1F (RNA polymerase I subunit F)
- EVPL (envoplakin)
- PRR4 (proline rich 4)
- DNAL4 (dynein axonemal light chain 4)
- MTCP1 (mature T cell proliferation 1)
- SHARPIN (SHANK associated RH domain interactor)
- GARRE1 (granule associated Rac and RHOG effector 1)
- NPFFR1 (neuropeptide FF receptor 1)
- FBXO31 (F-box protein 31)
- ADTRP (androgen dependent TFPI regulating protein)
- EMSY (EMSY transcriptional repressor, BRCA2 interacting)
- SAMSN1 (SAM domain, SH3 domain and nuclear localization signals 1)
- RAB11B (RAB11B, member RAS oncogene family)
- IDI2-AS1 (IDI2 antisense RNA 1)
- SAYSD1 (SAYSVFN motif domain containing 1)
- NRSN2 (neurensin 2)
- ATP8B2 (ATPase phospholipid transporting 8B2)
- ETAA1 (ETAA1 activator of ATR kinase)
- BIRC7 (baculoviral IAP repeat containing 7)
- IFITM1 (interferon induced transmembrane protein 1)
- PCBP3 (poly(rC) binding protein 3)
- C14orf93 (chromosome 14 open reading frame 93)
- FSTL3 (follistatin like 3)
- SPINK5 (serine peptidase inhibitor Kazal type 5)
- PTPRS (protein tyrosine phosphatase receptor type S)
- EGFL7 (EGF like domain multiple 7)
- TBC1D19 (TBC1 domain family member 19)
- CACNA2D2 (calcium voltage-gated channel auxiliary subunit alpha2delta 2)
- HTR1E (5-hydroxytryptamine receptor 1E)
- PCOTH (prostate and testis expressed opposite C1QTNF9B and MIPEP)
- CCZ1B (CCZ1B vacuolar protein trafficking and biogenesis associated)
- SSBP3 (single stranded DNA binding protein 3)
- ADAMTS13 (ADAM metallopeptidase with thrombospondin type 1 motif 13)
- IFIT1 (interferon induced protein with tetratricopeptide repeats 1)
- DNAJA4 (DnaJ heat shock protein family (Hsp40) member A4)
- PHEX (phosphate regulating endopeptidase X-linked)
- METTL25B (methyltransferase like 25B)
- ENTPD7 (ectonucleoside triphosphate diphosphohydrolase 7)
- DYRK3 (dual specificity tyrosine phosphorylation regulated kinase 3)
- NXPH4 (neurexophilin 4)
- GSTT4 (glutathione S-transferase theta 4)
- IFI27 (interferon alpha inducible protein 27)

Gene set: iopromide-6842
